BRD-K19220233_JNK-9L_LNCAP_3_h_3.33_um
Homo sapiens, Harmonizome dataset LINCS L1000 CMAP Signatures of Differentially Expressed Genes for Small Molecules

Set type: small molecule perturbation
Association: gene-small molecule associations by differential expression of gene following small molecule perturbation
Measurement: gene expression by L1000 assay

Increased expression (37):
KCNMA1 MBOAT2 ANKRD36B EPHA3 STK10 RAP2A JADE2 MLF1 ME1 CD59 OSBPL10 FXYD5 RBP1 COL9A3 TM4SF1 NKTR INPP5F ITPR1 1060P11.3 COCH MAGEA3 IFITM1 RPS11 MDK SPAG4
PRKAR2B NTS ROBO1 BBLN SERPINE2 BST2 LTA4H NPTX2 CDH6 GPC3 SPRR3 KDELR3

Decreased expression (74):
ADO, ADRB2, AMD1, AMOTL2, AQP3, AURKB, BAMBI, BCL6, BTG1, BTG2, CCND2, CCNE2, CD24, CDC25A, CDCA4, CDKN1B, CEBPA, CEBPB, CHTOP, COL15A1, CXCL13, CXCL9, DDIT4, DNAJB1, DNAJB9,
DUSP5, EIF1AX, ETS2, FZD5, GADD45A, GATA6, GBP1, GLUL, GPNMB, HERPUD1, IER5, JMJD6, MCL1, MED17, MID1IP1, MMP3, MYC, NCK1, NFIL3, NFKBIA, NKX3-1, NRIP1, NXN, PRNP, PROM1,
PTGER4, RND3, RNF138, RNF19B, RRS1, RTN2, RYBP, SCGB2A1, SGK1, SIK1, SLC19A2, SNAI2, SOX4, STX3, TBX3, TFAP2C, TGIF1, TOB2, TUFT1, WASL, ZBTB10, ZBTB18, ZFP36L2, ZNF217
